9-ING-41_SW 1088
Homo sapiens, Harmonizome dataset Tahoe Therapeutics Tahoe 100M Perturbation Atlas

9-ING-41 perturbation in SW 1088 cell line (Tahoe Therapeutics)

Set type: drug perturbation
Association: gene-drug perturbation associations by differential expression of gene following drug perturbation
Measurement: gene expression by RNA-seq

Increased expression (100):
- GAPDH (glyceraldehyde-3-phosphate dehydrogenase)
- MT2A (metallothionein 2A)
- B2M (beta-2-microglobulin)
- VIM (vimentin)
- UBC (ubiquitin C)
- NDRG1 (N-myc downstream regulated 1)
- EIF1 (eukaryotic translation initiation factor 1)
- ZC3HAV1 (zinc finger CCCH-type containing, antiviral 1)
- FNIP1 (folliculin interacting protein 1)
- KYNU (kynureninase)
- ARL6IP1 (ARL6 interacting reticulophagy regulator 1)
- ENO1 (enolase 1)
- RPL37A (ribosomal protein L37a)
- HSP90AB1 (heat shock protein 90 alpha family class B member 1)
- STC1 (stanniocalcin 1)
- LDHA (lactate dehydrogenase A)
- OGA (O-GlcNAcase)
- TIMP3 (TIMP metallopeptidase inhibitor 3)
- MTPN (myotrophin)
- TPT1 (tumor protein, translationally-controlled 1)
- LRRFIP1 (LRR binding FLII interacting protein 1)
- CTNNB1 (catenin beta 1)
- ITGA2 (integrin subunit alpha 2)
- HIP1 (huntingtin interacting protein 1)
- ARID4B (AT-rich interaction domain 4B)
- S100A10 (S100 calcium binding protein A10)
- ATXN1 (ataxin 1)
- RPS27A (ribosomal protein S27a)
- RPS23 (ribosomal protein S23)
- RPS3 (ribosomal protein S3)
- ADM (adrenomedullin)
- INTS6 (integrator complex subunit 6)
- HS2ST1 (heparan sulfate 2-O-sulfotransferase 1)
- SPAG9 (sperm associated antigen 9)
- SOD2 (superoxide dismutase 2)
- SPTBN1 (spectrin beta, non-erythrocytic 1)
- TRA2A (transformer 2 alpha homolog)
- B4GALT5 (beta-1,4-galactosyltransferase 5)
- ECE1 (endothelin converting enzyme 1)
- ANKHD1 (ankyrin repeat and KH domain containing 1)
- RPL9 (ribosomal protein L9)
- BBS9 (Bardet-Biedl syndrome 9)
- AKAP9 (A-kinase anchoring protein 9)
- CXCL3 (C-X-C motif chemokine ligand 3)
- RSAD2 (radical S-adenosyl methionine domain containing 2)
- PIBF1 (progesterone immunomodulatory binding factor 1)
- RAB8B (RAB8B, member RAS oncogene family)
- RAB10 (RAB10, member RAS oncogene family)
- RPS12 (ribosomal protein S12)
- PXMP2 (peroxisomal membrane protein 2)
- DPYD (dihydropyrimidine dehydrogenase)
- RPS8 (ribosomal protein S8)
- GRB10 (growth factor receptor bound protein 10)
- TRIM56 (tripartite motif containing 56)
- SNAPC1 (small nuclear RNA activating complex polypeptide 1)
- CEBPZ (CCAAT enhancer binding protein zeta)
- SEC24D (SEC24 homolog D, COPII component)
- RPL32 (ribosomal protein L32)
- RYBP (RING1 and YY1 binding protein)
- ROBO1 (roundabout guidance receptor 1)
- PHLDA1 (pleckstrin homology like domain family A member 1)
- SERINC3 (serine incorporator 3)
- RPS10 (ribosomal protein S10)
- WAC (WW domain containing adaptor with coiled-coil)
- SET (SET nuclear proto-oncogene)
- SEC31A (SEC31 homolog A, COPII component)
- DSCAM (DS cell adhesion molecule)
- RABGEF1 (RAB guanine nucleotide exchange factor 1)
- ST13 (ST13 Hsp70 interacting protein)
- EREG (epiregulin)
- PAIP2 (poly(A) binding protein interacting protein 2)
- RND3 (Rho family GTPase 3)
- HIVEP2 (HIVEP zinc finger 2)
- PIK3R3 (phosphoinositide-3-kinase regulatory subunit 3)
- RPS2 (ribosomal protein S2)
- KDM6A (lysine demethylase 6A)
- SSR2 (signal sequence receptor subunit 2)
- KCNMA1 (potassium calcium-activated channel subfamily M alpha 1)
- ERRFI1 (ERBB receptor feedback inhibitor 1)
- ZSWIM6 (zinc finger SWIM-type containing 6)
- IFIT3 (interferon induced protein with tetratricopeptide repeats 3)
- JARID2 (jumonji and AT-rich interaction domain containing 2)
- DNAJC1 (DnaJ heat shock protein family (Hsp40) member C1)
- TRIP11 (thyroid hormone receptor interactor 11)
- ZNF292 (zinc finger protein 292)
- SUPT6H (SPT6 homolog, histone chaperone and transcription elongation factor)
- AOPEP (aminopeptidase O (putative))
- YWHAG (tyrosine 3-monooxygenase/tryptophan 5-monooxygenase activation protein gamma)
- CEMIP (cell migration inducing hyaluronidase 1)
- RIGI (RNA sensor RIG-I)
- NSA2 (NSA2 ribosome biogenesis factor)
- TOP1 (DNA topoisomerase I)
- UBE2D3 (ubiquitin conjugating enzyme E2 D3)
- IFIH1 (interferon induced with helicase C domain 1)
- PCYOX1 (prenylcysteine oxidase 1)
- ANXA1 (annexin A1)
- HM13 (histocompatibility minor 13)
- TAF1D (TATA-box binding protein associated factor, RNA polymerase I subunit D)
- PLP2 (proteolipid protein 2)
- RBFOX2 (RNA binding fox-1 homolog 2)

Decreased expression (100):
IGFBP3, COL6A3, FN1, HSP90B1, F3, PTMA, TMSB10, PSD3, CDH13, LOX, EGFR, COL1A1, MT1X, FTH1, AGAP1, DST, LOXL2, MAP1B, RRBP1, GLIS3, ELL2, COL6A1, POTEF, CALU, SEMA5A,
MYH9, COL1A2, TENT5A, CFDP1, SPARC, CALR, EXT1, PLOD2, ZMYND8, P4HB, VEGFA, PDIA3, GSE1, TRIO, LAMB1, TPM4, EFNA5, BRAF, FMNL2, MED13L, BACE2, COL7A1, FRMD4A, HYCC1, VCL,
VEGFC, MYOF, ASPH, TFPI, DCBLD2, RNF216, NAV1, RPLP1, PDE4D, S100A9, PTPN12, ERC2, ZFAND3, EPAS1, TNS3, ACTN4, CLINT1, PRKCE, BIRC6, TAX1BP1, TM4SF1, FOSL1, ANKRD11, PTK2, MACF1,
RAI14, PDE10A, SBF2, COL5A1, ERO1A, HLA-A, TNPO3, MAP4, P4HA2, PRSS23, TTC3, CADM1, ITGAV, EGR1, NAMPT, TPM1, PARP4, TMSB4X, GNB1, PSMA7, CALD1, WSB1, NIPBL, CBX3, NFKBIZ
